Organism: Homo sapiens
Source: Harmonizome dataset DeepCoverMOA Drug Mechanisms of Action
Set type: drug perturbation
Association: gene-small molecule associations by differential expression of gene following small molecule perturbation
Measurement: protein expression by mass spectrometry

High expression (100):
- COL17A1 (collagen type XVII alpha 1 chain)
- KLHL20 (kelch like family member 20)
- BSN (bassoon presynaptic cytomatrix protein)
- GREB1 (growth regulating estrogen receptor binding 1)
- MPV17 (mitochondrial inner membrane protein MPV17)
- TCEA3 (transcription elongation factor A3)
- FAM110A (family with sequence similarity 110 member A)
- CYBA (cytochrome b-245 alpha chain)
- ABHD14A (abhydrolase domain containing 14A)
- CCDC150 (coiled-coil domain containing 150)
- DYRK2 (dual specificity tyrosine phosphorylation regulated kinase 2)
- C11orf98 (chromosome 11 open reading frame 98)
- LYST (lysosomal trafficking regulator)
- INO80D (INO80 complex subunit D)
- CDPF1 (cysteine rich DPF motif domain containing 1)
- MAN2C1 (mannosidase alpha class 2C member 1)
- MAP4K4 (mitogen-activated protein kinase kinase kinase kinase 4)
- FAM241B (family with sequence similarity 241 member B)
- KCTD6 (potassium channel tetramerization domain containing 6)
- PPP1R11 (protein phosphatase 1 regulatory inhibitor subunit 11)
- BORCS7 (BLOC-1 related complex subunit 7)
- PRDM4 (PR/SET domain 4)
- SLC25A26 (solute carrier family 25 member 26)
- PLCB4 (phospholipase C beta 4)
- VWA5A (von Willebrand factor A domain containing 5A)
- HYPK (huntingtin interacting protein K)
- NLGN2 (neuroligin 2)
- CCNF (cyclin F)
- SET (SET nuclear proto-oncogene)
- PWWP2B (PWWP domain containing 2B)
- SP100 (SP100 nuclear body protein)
- TRAF3IP2 (TRAF3 interacting protein 2)
- ACTN4 (actinin alpha 4)
- NABP2 (nucleic acid binding protein 2)
- SH2B2 (SH2B adaptor protein 2)
- DTWD2 (DTW motif tRNA-uridine aminocarboxypropyltransferase 2)
- REXO1 (RNA exonuclease 1 homolog)
- ZNF165 (zinc finger protein 165)
- HMGN2 (high mobility group nucleosomal binding domain 2)
- AP5S1 (adaptor related protein complex 5 subunit sigma 1)
- MDM4 (MDM4 regulator of p53)
- NOVA1 (NOVA alternative splicing regulator 1)
- SRD5A3 (steroid 5 alpha-reductase 3)
- PARP8 (poly(ADP-ribose) polymerase family member 8)
- DDTL (D-dopachrome tautomerase like)
- KCTD2 (potassium channel tetramerization domain containing 2)
- GPRC5A (G protein-coupled receptor class C group 5 member A)
- ZXDB (zinc finger X-linked duplicated B)
- PARPBP (PARP1 binding protein)
- PFDN1 (prefoldin subunit 1)
- TEAD1 (TEA domain transcription factor 1)
- BRK1 (BRICK1 subunit of SCAR/WAVE actin nucleating complex)
- ZBTB46 (zinc finger and BTB domain containing 46)
- RHOA (ras homolog family member A)
- PPFIBP1 (PPFIB scaffold protein 1)
- CDKN1B (cyclin dependent kinase inhibitor 1B)
- HSP90AB3P (heat shock protein 90 alpha family class B member 3, pseudogene)
- TNNC2 (troponin C2, fast skeletal type)
- PRR3 (proline rich 3)
- DYNC2I1 (dynein 2 intermediate chain 1)
- MBNL2 (muscleblind like splicing regulator 2)
- TLE2 (TLE family member 2, transcriptional corepressor)
- DBI (diazepam binding inhibitor, acyl-CoA binding protein)
- MRAS (muscle RAS oncogene homolog)
- NEDD8 (NEDD8 ubiquitin like modifier)
- ERH (ERH mRNA splicing and mitosis factor)
- GNG5 (G protein subunit gamma 5)
- ZBED8L (ZBED8 like)
- PLA2G4B (phospholipase A2 group IVB)
- ZBED8 (zinc finger BED-type containing 8)
- VMA21 (vacuolar ATPase assembly factor VMA21)
- BANF1 (barrier to autointegration nuclear assembly factor 1)
- GABARAPL1 (GABA type A receptor associated protein like 1)
- ARL4D (ARF like GTPase 4D)
- SELENOW (selenoprotein W)
- FGD1 (FYVE, RhoGEF and PH domain containing 1)
- PNISR (PNN interacting serine and arginine rich protein)
- STC2 (stanniocalcin 2)
- ZBTB45 (zinc finger and BTB domain containing 45)
- ITGB2 (integrin subunit beta 2)
- FAM135A (family with sequence similarity 135 member A)
- JMJD4 (jumonji domain containing 4)
- SDCCAG8 (SHH signaling and ciliogenesis regulator SDCCAG8)
- METAP2 (methionyl aminopeptidase 2)
- FAM162A (family with sequence similarity 162 member A)
- TMEM200A (transmembrane protein 200A)
- DCLRE1B (DNA cross-link repair 1B)
- CDC42 (cell division cycle 42)
- ZNF480 (zinc finger protein 480)
- PRKCQ (protein kinase C theta)
- EAF2 (ELL associated factor 2)
- ABCA3 (ATP binding cassette subfamily A member 3)
- PITX2 (paired like homeodomain 2)
- PCBD2 (pterin-4 alpha-carbinolamine dehydratase 2)
- PRKRIP1 (PRKR interacting protein 1)
- DNAH6 (dynein axonemal heavy chain 6)
- B9D1 (B9 domain containing 1)
- NHP2 (NHP2 ribonucleoprotein)
- MLLT3 (MLLT3 super elongation complex subunit)
- ITGA6 (integrin subunit alpha 6)

Low expression (100):
- ZG16B (zymogen granule protein 16B)
- COL7A1 (collagen type VII alpha 1 chain)
- PIP (prolactin induced protein)
- SBSN (suprabasin)
- BACH2 (BACH transcriptional regulator 2)
- DNAJB5 (DnaJ heat shock protein family (Hsp40) member B5)
- CR2 (complement C3d receptor 2)
- BAHCC1 (BAH domain and coiled-coil containing 1)
- SMTN (smoothelin)
- PARD6A (par-6 family cell polarity regulator alpha)
- BLOC1S2 (biogenesis of lysosomal organelles complex 1 subunit 2)
- TTN (titin)
- FGFBP1 (fibroblast growth factor binding protein 1)
- PAFAH1B2 (platelet activating factor acetylhydrolase 1b catalytic subunit 2)
- SUSD1 (sushi domain containing 1)
- RNF19B (ring finger protein 19B)
- IFI30 (IFI30 lysosomal thiol reductase)
- RBL2 (RB transcriptional corepressor like 2)
- GMCL1 (germ cell-less 1, spermatogenesis associated)
- ZNF611 (zinc finger protein 611)
- NR4A1 (nuclear receptor subfamily 4 group A member 1)
- ZBED6 (zinc finger BED-type containing 6)
- ERCC6 (ERCC excision repair 6, chromatin remodeling factor)
- RPP25 (ribonuclease P/MRP subunit p25)
- TTLL4 (tubulin tyrosine ligase like 4)
- EHF (ETS homologous factor)
- C9orf40 (chromosome 9 open reading frame 40)
- CCDC28A (coiled-coil domain containing 28A)
- ANKRD10 (ankyrin repeat domain 10)
- PAG1 (phosphoprotein membrane anchor with glycosphingolipid microdomains 1)
- F8 (coagulation factor VIII)
- HYAL2 (hyaluronidase 2)
- ZBTB4 (zinc finger and BTB domain containing 4)
- SPIDR (scaffold protein involved in DNA repair)
- RGPD2 (RANBP2 like and GRIP domain containing 2)
- MGMT (O-6-methylguanine-DNA methyltransferase)
- CEP70 (centrosomal protein 70)
- ZC3H6 (zinc finger CCCH-type containing 6)
- PRPF40B (pre-mRNA processing factor 40B)
- KLHL17 (kelch like family member 17)
- ZNF226 (zinc finger protein 226)
- SLC35B1 (solute carrier family 35 member B1)
- SNX33 (sorting nexin 33)
- MISO1 (mitochondrial inner membrane subdomain organizer 1)
- AZI2 (5-azacytidine induced 2)
- ZNF776 (zinc finger protein 776)
- LMCD1 (LIM and cysteine rich domains 1)
- TEN1 (TEN1 subunit of CST complex)
- PTK6 (protein tyrosine kinase 6)
- SH2B3 (SH2B adaptor protein 3)
- ROGDI (rogdi atypical leucine zipper)
- STYX (serine/threonine/tyrosine interacting protein)
- PLEKHG6 (pleckstrin homology and RhoGEF domain containing G6)
- ZSCAN29 (zinc finger and SCAN domain containing 29)
- TSPAN6 (tetraspanin 6)
- BAIAP2 (BAR/IMD domain containing adaptor protein 2)
- FCHO1 (FCH and mu domain containing endocytic adaptor 1)
- RNF41 (ring finger protein 41)
- TUBAL3 (tubulin alpha like 3)
- APOBEC3G (apolipoprotein B mRNA editing enzyme catalytic subunit 3G)
- ENDOV (endonuclease V)
- RAB26 (RAB26, member RAS oncogene family)
- C1D (C1D nuclear receptor corepressor)
- ZNF600 (zinc finger protein 600)
- ZNF724 (zinc finger protein 724)
- FKBPL (FKBP prolyl isomerase like)
- IFFO2 (intermediate filament family orphan 2)
- GNAZ (G protein subunit alpha z)
- ABHD15 (abhydrolase domain containing 15)
- BMP8A (bone morphogenetic protein 8a)
- TENT5A (terminal nucleotidyltransferase 5A)
- HAPLN3 (hyaluronan and proteoglycan link protein 3)
- CRYBG2 (crystallin beta-gamma domain containing 2)
- TLE5 (TLE family member 5, transcriptional modulator)
- OSER1 (oxidative stress responsive serine rich 1)
- ZNF341 (zinc finger protein 341)
- PGK2 (phosphoglycerate kinase 2)
- TRPM4 (transient receptor potential cation channel subfamily M member 4)
- VGF (VGF nerve growth factor inducible)
- ARSD (arylsulfatase D)
- KMT2B (lysine methyltransferase 2B)
- S100A14 (S100 calcium binding protein A14)
- TYSND1 (trypsin like peroxisomal matrix peptidase 1)
- THEMIS2 (thymocyte selection associated family member 2)
- LTAP1 (lipid transport auxiliary protein 1)
- ACSM3 (acyl-CoA synthetase medium chain family member 3)
- SZT2 (SZT2 subunit of KICSTOR complex)
- RAET1G (retinoic acid early transcript 1G)
- TRIM39 (tripartite motif containing 39)
- TATDN2 (TatD DNase domain containing 2)
- CES2 (carboxylesterase 2)
- WDR5B (WD repeat domain 5B)
- ARHGEF19 (Rho guanine nucleotide exchange factor 19)
- BLOC1S4 (biogenesis of lysosomal organelles complex 1 subunit 4)
- CCDC110 (coiled-coil domain containing 110)
- DUS4L (dihydrouridine synthase 4 like)
- EPHX4 (epoxide hydrolase 4)
- DPP4 (dipeptidyl peptidase 4)
- DCHS1 (dachsous cadherin-related 1)
- GMCL2 (germ cell-less 2, spermatogenesis associated)

Set: Octreotide
A homodetic cyclic peptide that has formula C49H66N10O10S2. (Chemical Entities of Biological Interest Ontology, CHEBI_7726)
Link: https://pubchem.ncbi.nlm.nih.gov/compound/448601
